Set: CBX6
Species: Homo sapiens
Database: Harmonizome dataset LINCS L1000 CMAP CRISPR Knockout Consensus Signatures
Description: chromobox homolog 6.  (NCBI Entrez Gene Database, 23466)
Link: https://ncbi.nlm.nih.gov/gene/23466
Set type: gene perturbation
Association: gene-gene associations by differential expression of gene A following perturbation of gene B
Measurement: gene expression by L1000 assay

Increased expression (250):
MAP7, CTSZ, TIMM9, HERPUD1, LTF, POU2AF1, NID2, EMX2, ADM, BEX4, CA12, TMEM158, HSPB1, DEPTOR, PEG3, CHGB, ATP6V1D, TNFRSF17, PLK2, AKT3, CEBPG, COG7, ZSCAN18, PLCL2, TLK2,
MAMLD1, SULF1, CD200, PTK2B, FIS1, AOC1, LXN, HSPA2, ETHE1, ARMCX1, ALDH1A1, SERPINB2, RRAGD, GUCY2C, PPP1R15A, BTF3P11, EIF5A, GADD45A, CTSD, DLST, ZNF91, LAMB1, TPD52L1, DNAJB9, CAPG,
GYPC, HTRA1, TENT5C, CYBA, TFF1, CEMIP, ABCG2, AEBP1, AKR1B10, RELB, SNCA, P2RX5, INAVA, RCAN1, PLXNC1, KRT19, NEAT1, UPP1, LSP1, RGS10, IER5, MZB1, CXCL5, SPINT2, NPIPB3,
KLHL24, IKZF1, JUNB, MUC2, GRIA2, NT5E, RHCG, CXCL8, SFRP4, SLC47A1, MED22, GALNT3, GCNT3, COCH, EIF5, CD79A, PAK1, IFRD1, CRABP2, PERP, CHGA, HSPH1, IRAG2, UBE2M, GALNT12,
GUSBP3, HEPH, GNA11, MMP12, HSD11B2, MUC5B, KRT13, EIF2S3, TRAPPC6A, XIC, SIDT1, TPM4, CASP2, GCG, PPP1R13B, PIGR, CAMK2N1, ZNF394, B3GNT2, VIM, SPRR3, DHRS11, LRRC37A3, APH1A, HIRA,
BAX, MMP9, GATA6, PADI2, PEG10, DUSP5, CORO1A, RGS4, GAS6, GSDME, ZNF264, CLDN8, PNMA8A, ZNF652, FAIM, HMGCS1, DLD, H2BC5, CLDN7, CES3, CD27, PRAME, PCSK1N, AP1S1, SSBP2,
KCNK5, HLA-DQA1, RTCA, PRKCH, ZG16, HEBP2, METRN, EDN3, PLBD1, P3H2, HPGDS, AP5M1, SMURF2, CD7, THBS2, SLC2A5, PITX1, TSPOAP1, NOTCH1, MARCHF3, LGALS4, RAB5C, ALAS2, SLC46A3, KPNA4,
AKAP8L, AKR1B1, TLE5, UGCG, TP53I3, CD38, CALB1, GALC, RBM38, RASA4, RNF125, FGF9, PYCARD, MPC2, POLR1D, MBOAT2, CD3E, HACD1, PHYH, SPON2, CLCA4, EEIG1, IPO13, EFHD2, CEACAM1,
FCMR, COL15A1, MAP3K5, BAMBI, SCN3A, ALOX5AP, SI, SLC14A1, CTNNB1, SLC5A6, FAM131A, ERMP1, CCDC88A, CD177, MINK1, KCNJ16, FXYD5, ZNF277, EIF3M, FMO1, LITAF, EML2, BMP7, ACP1, PPP2R5E,
GREM1, CCN2, MYO1E, FGF7, TH, TFRC, ARHGEF3, KLHDC8A, DKK1, BSG, ALDH1A2, MGAM, CDHR5, NEU1, FOSL1, ABCC5, BBOX1, MLLT11, SH3TC1, GMPS, SATB2, ADAMDEC1, MMP1, FAM30A, P2RX4

Decreased expression (250):
CXCL14, DNAJA3, SYBU, ADO, LIMCH1, ISG15, AQP3, C4BPA, IFI44L, ANOS1, EPHB2, FABP4, NFATC3, CP, LCP1, ADGRG2, MT1E, DEGS1, LPCAT1, ADIRF, CAV1, CFH, SCUBE2, PPP3CA, MSLN,
IFI27, SLCO1B3, BST2, ID1, SPARCL1, CCL4, EGR2, CYP2B6, GGH, CACNA2D2, IRS2, NPY1R, IFI6, ADH1B, ACSL5, EMP2, PON2, HOPX, IFI44, IFIT1, TUBB6, CDCA4, RPS4Y1, NUDT9, TSPAN13,
MECOM, AQP9, DCXR, EGLN3, CPS1, MT2A, PCSK6, BCHE, TCIM, MT1H, SORD, NAT1, ITPRID2, CDO1, TSPAN8, IGFBP1, MX2, KRT17, SPRED2, CST6, ACKR3, DNAJC12, RPN2, ITGAV, S100A2,
ENPP1, MT1HL1, CNTN1, ZCCHC24, GSTM3, SAP30, JPT1, CARMIL1, GPC3, HSD11B1, UBE2E3, CXADR, CST3, MFAP4, MBL2, CCDC92, NFIB, CYB5A, MT1G, LPIN2, CCL20, KRT2, SRM, NTRK2, CAV2,
OAS1, MET, ELK3, INSIG2, SCNN1A, C9, SORBS1, SAA4, EPAS1, CDC25B, MT1M, HAL, ANKS1A, PAPSS1, NMU, APCS, SLC39A6, FCGR3B, HBB, PLIN1, CADM1, CEACAM6, IGFBP3, ORM1, CYP4B1,
LY6E, LRIG1, PID1, EIF1AY, SLCO3A1, CD36, ALCAM, PDE3B, UNC13B, FASN, MMP2, FGFR1, REEP1, DMD, SEPTIN2, AKR1C1, G0S2, CPB2, SERPINB9, DDX21, CRIP2, APOD, LAMB3, SKP1, LANCL1,
HMGB3, ANXA3, TGFBI, NVL, CBR4, SH3BGRL, FUT1, PPP1R3C, SNAP23, TCF12, RGL1, TUBA4A, ASPH, FBXO21, LAPTM4B, SEMA4C, IL17RB, SFTPB, KRT1, FOXA1, TMSB15A, CIRBP, MT1F, VAMP3, PSAT1,
SLC20A1, SECISBP2L, TMEM100, RTN1, COL4A5, PDZD2, ZMIZ1, CIAO3, KIAA0232, UGT2B4, CALCA, PCMTD2, ZBTB20, LRP4, BMPR1A, CD93, IGF1, CD9, LGR5, TNS1, LYVE1, LORICRIN, CYP1A1, SERPINC1, CFD,
ENO1, JADE2, MX1, MCCC2, LOXL1, TGFBR3, WFDC2, CYP2E1, STK39, SERHL2, ABLIM3, SPTSSA, CHKB, CRP, GZMB, LEPROTL1, RAD54B, QKI, SMC1A, ADIPOQ, ITIH5, DSG1, SASH1, ADAMTSL3, GPC4,
SLC25A15, CFB, MT1X, H3-3B, CAMKK2, PSMD4, TLR4, SH3BP4, CYP26B1, HSD17B4, PRKCB, CSPG5, PIP, OAS3, CD320, SUSD5, C7, MXI1, APOL1, ATP1A2, RXRA, LYZ, PCDH17, PTPRM, TMEM165
